Gene list: Benzyl-Alcohol
Species: Homo sapiens
Database: Enrichr library LINCS L1000 Chem Pert Consensus Sigs
Set type: genes differentially expressed after treatment with a drug or compound
Resource: https://maayanlab.cloud/sigcom-lincs/#/Download

Up-regulated or higher (247):
NEO1, LRRC17, PGAM1, PDGFD, PIP, MOSPD1, MFAP3L, CACNA2D2, HOOK1, NAA15, GPR37, WASHC4, GPC3, CDC42EP3, CRISP3, TMEM176A, ENPEP, SOSTDC1, ABCC5, PLBD1, CPM, RRAGD, GATM, ADK, CCDC6,
TLE1, MX1, SLC26A2, TUBB2B, POSTN, VAT1, CD40, FKBP10, ACTR2, SHLD2, PDXK, NADK, ORM1, HEY1, MED21, HIRA, INSIG1, IFI30, SPTSSA, NECTIN3, ALOX5, ZCCHC2, EXPH5, MGAM, SPP1,
CDHR1, LTF, KCNJ2, CXADR, GAREM1, DHCR7, RAB14, RNASE1, PGC, BEX1, PLIN2, S100A2, TMED9, CD36, ARG1, NR2F1, PKM, KCNJ15, HNMT, CSNK2B, NAMPT, MID1, AKR1C2, TSPAN12, AZGP1,
GPNMB, RC3H2, CSNK1A1, WLS, HMGB3, PAX6, HMGB2, EMX2, MAP9, QKI, IDI1, GPI, ID4, GGH, MSMO1, ABCB1, YME1L1, TMEM47, ACSL1, CNR1, EIF4G1, CDC20, BBOX1, C5AR1, SLCO4C1,
TUBB2A, CYP51A1, ANKRD12, RORA, STAP2, MS4A1, SCYL3, CHI3L1, DHCR24, ANKRD27, RPS4Y1, SLC39A8, UTRN, ABCC4, KRT23, CLEC7A, DHDDS, CDH6, CHL1, NREP, MTCH2, GNA13, MS4A3, SEC62, IDE,
CCDC86, SLC7A8, CHKA, LYN, FOXC1, TEX30, HAL, KIF5B, EREG, AQP3, LPL, PDK3, LPXN, PAX5, SSBP2, AKAP13, CREB1, TYRP1, XAF1, C3AR1, SERPINB2, KRAS, IFI44L, FAR2, SEL1L3,
COL3A1, PPP4R3A, PEA15, KLF9, WASL, FMO1, CAST, NEBL, PEPD, ALOX5AP, GOLT1B, HMGB1, HMGN5, SAMSN1, TTYH1, CYP4B1, SOS2, GSTA1, ENO1, SELENOP, SIKE1, ZFP36L1, INPP5A, CEACAM8, NBPF10,
GATAD2A, TUBA4A, CYP1B1, ATF7IP, SPINK5, DBI, ALDH8A1, BANP, ZNF22, TMEM123, WIPI1, AQP9, ATP7A, WSB1, PNMA2, ROPN1B, CD59, RASGRP3, APMAP, HP, SCYL2, OAS1, TMEM158, PLAGL1, BCL6,
ABCA1, HOXC10, SHOX2, AQP4, FMO3, CPA3, OGFRL1, TYMP, GGA1, DIPK1A, GPR88, ALPL, HMGCS2, NOTCH2, TMEM176B, GTPBP8, FKBP1B, TLR4, P4HA1, IGFBP5, UGT2B28, TUBB4B, IFIT1, RFTN1, RTL8C,
BPI, IVNS1ABP, MGLL, HERC6, ACSBG1, ARAP2, CD79A, ELF5, PRG2, TUBB3, FADS2, HMGCS1, PSMD10, CREM, MAPK1, EHF, SRD5A1, SLC2A10, FOLR1, FGL1, CLC, LTBP1

Down-regulated or lower (247):
ABCG2, ABLIM1, ACAA1, ACKR3, ACSF2, ADAP1, ADCY1, ADGRG6, ADRB2, AKAP12, ALDH1A1, AMIGO2, AMOTL2, ANXA1, ANXA3, APBB2, APOD, AREG, ARG2, ATP9A, AXL, B4GALT6, BMP4, C2CD2, C7,
CADM1, CALCOCO2, CAMK2N1, CARD10, CARHSP1, CASP10, CAV1, CAV2, CCK, CCNB1, CCR2, CD2, CD200, CD34, CD3D, CDH1, CDH3, CDKN1B, CEMIP, CHRDL1, CHST11, CIAO3, CLEC2B, CLIC3, CLIC5,
COG7, COL14A1, COL15A1, COL21A1, COL6A1, COL6A2, COMP, COX7A1, CRYBG1, CSGALNACT1, CST1, CST3, CTSB, CXCL13, DHRS7, DKK1, DLD, DLG5, DNTT, DPT, DUOX2, DUSP5, EDN3, EEF1A2, EFHD2,
EIF5A, ELF3, EMILIN1, EPCAM, EPHA3, ESR1, ESRP1, F2R, FGFR1, FHL2, FILIP1L, FLNB, FOSL1, FYB1, GAS6, GATA3, GCNT3, GDF15, GIMAP4, GIMAP6, GPATCH8, GPX2, GPX3, GRB10, GREB1,
GRK5, GRN, GSTM3, GYPC, GZMA, HBB, HDAC9, HDGFL3, HEXB, HHEX, HSPA1A, HSPA8, HSPB8, HSPG2, IFI16, IFRD2, IGFBP6, IL13RA2, IL18, IL32, INPP4B, IRS1, ITK, ITM2A, ITM2C,
ITPR3, KIF5C, KLK10, KRT13, KRT18, KRT8, LAMA3, LAMB3, LAMC2, LSM5, LTBP2, LTBP3, LTBP4, LYZ, MAST2, MAST4, MDK, MEF2C, MEOX2, MERTK, MFAP4, MFAP5, MICU2, MPPED2, MSLN,
MSX1, MTUS1, MXRA5, MXRA7, MYH10, MYO5C, MYOF, NAT1, NCOA2, NDFIP1, NELL2, NLRP2, NPTX2, NPTXR, NPY1R, NR2F6, NRCAM, NT5E, NXN, OLFML3, PALLD, PDGFRA, PEG3, PGF, PHLDA1,
PHLDA2, PITX1, PLAC8, PLAU, PLK1, PLLP, PLN, PLOD2, PLS3, POLR1D, PROM1, PTCH1, PTGIS, PTP4A3, PWP1, PYCARD, RAB11FIP1, RAB15, RAMP1, RBPMS, RGS5, RHOD, RNASET2, RPL39L, RTN1,
SAMD4A, SELL, SEMA3C, SERPINA1, SERPINB9, SERPINE1, SHTN1, SLC31A2, SLC39A14, SLC67A1, SMC1A, SNAP25, SNCA, SOX17, SPINT2, SRPX2, SSPN, ST18, STAT1, STEAP1, STK39, SUCLA2, SULF1, TBX3, TCEAL2,
TFAP2C, TFF1, TG, TGFB1I1, TGM2, TMEM100, TNFRSF25, TNIP1, TNNC1, TNS3, TPM2, TPO, TRH, TRIM16, TSPAN7, UCKL1, VAMP8, VPS37B, VPS72, VWF, ZFP36L2, ZNF185
